Set: leflunomide-7238
Species: Homo sapiens
Database: Harmonizome dataset CMAP Signatures of Differentially Expressed Genes for Small Molecules
Set type: small molecule perturbation
Association: gene-small molecule associations by differential expression of gene following small molecule perturbation
Measurement: gene expression by microarray

Increased expression (98):
- KCND3 (potassium voltage-gated channel subfamily D member 3)
- SCAPER (S-phase cyclin A associated protein in the ER)
- DUSP1 (dual specificity phosphatase 1)
- KCNN1 (potassium calcium-activated channel subfamily N member 1)
- SFXN3 (sideroflexin 3)
- STAT6 (signal transducer and activator of transcription 6)
- BLTP1 (bridge-like lipid transfer protein family member 1)
- MBTD1 (mbt domain containing 1)
- KLHL22 (kelch like family member 22)
- RPGR (retinitis pigmentosa GTPase regulator)
- KDM6A (lysine demethylase 6A)
- SPRED2 (sprouty related EVH1 domain containing 2)
- NPPA (natriuretic peptide A)
- SEL1L (SEL1L adaptor subunit of SYVN1 ubiquitin ligase)
- ARG1 (arginase 1)
- JAK3 (Janus kinase 3)
- CYP1B1 (cytochrome P450 family 1 subfamily B member 1)
- HFE (homeostatic iron regulator)
- PBX2 (PBX homeobox 2)
- RAB27B (RAB27B, member RAS oncogene family)
- PDLIM5 (PDZ and LIM domain 5)
- SLC48A1 (solute carrier family 48 member 1)
- H2AC14 (H2A clustered histone 14)
- KCNN2 (potassium calcium-activated channel subfamily N member 2)
- CYP4F8 (cytochrome P450 family 4 subfamily F member 8)
- H1-4 (H1.4 linker histone, cluster member)
- MUC6 (mucin 6, oligomeric mucus/gel-forming (gene/pseudogene))
- PRF1 (perforin 1)
- PTGER3 (prostaglandin E receptor 3)
- ATXN8OS (ATXN8 opposite strand lncRNA)
- COX6A2 (cytochrome c oxidase subunit 6A2)
- C21orf91 (chromosome 21 open reading frame 91)
- PDE6B (phosphodiesterase 6B)
- LILRB2 (leukocyte immunoglobulin like receptor B2)
- CD52 (CD52 molecule)
- NUMA1 (nuclear mitotic apparatus protein 1)
- COL14A1 (collagen type XIV alpha 1 chain)
- PTPN22 (protein tyrosine phosphatase non-receptor type 22)
- RNF24 (ring finger protein 24)
- LOC440895 (two pore channel 3 pseudogene)
- NOS1AP (nitric oxide synthase 1 adaptor protein)
- C2orf68 (chromosome 2 open reading frame 68)
- DNAJC28 (DnaJ heat shock protein family (Hsp40) member C28)
- SOX15 (SRY-box transcription factor 15)
- IL12B (interleukin 12B)
- EGR4 (early growth response 4)
- ARHGEF2 (Rho/Rac guanine nucleotide exchange factor 2)
- TUBA3C (tubulin alpha 3c)
- GYG2 (glycogenin 2)
- COL4A3 (collagen type IV alpha 3 chain)
- PLK4 (polo like kinase 4)
- CPD (carboxypeptidase D)
- BCL2L10 (BCL2 like 10)
- LRRN3 (leucine rich repeat neuronal 3)
- CXCL8 (C-X-C motif chemokine ligand 8)
- NEK9 (NIMA related kinase 9)
- ZNF350 (zinc finger protein 350)
- PRKACG (protein kinase cAMP-activated catalytic subunit gamma)
- CCDC186 (coiled-coil domain containing 186)
- INO80D (INO80 complex subunit D)
- SLC11A1 (solute carrier family 11 member 1)
- AAGAB (alpha and gamma adaptin binding protein)
- TEX13A (testis expressed 13A)
- PLD1 (phospholipase D1)
- ELOVL5 (ELOVL fatty acid elongase 5)
- SIPA1L3 (signal induced proliferation associated 1 like 3)
- FAABTP (fatty acid amide binding transmembrane protein)
- LSM14B (LSM family member 14B)
- FLJ11292
- CEACAM5 (CEA cell adhesion molecule 5)
- CYP1A1 (cytochrome P450 family 1 subfamily A member 1)
- CD58 (CD58 molecule)
- CNPY4 (canopy FGF signaling regulator 4)
- ATP6V1G2 (ATPase H+ transporting V1 subunit G2)
- GPR4 (G protein-coupled receptor 4)
- OCA2 (OCA2 melanosomal transmembrane protein)
- REPS1 (RALBP1 associated Eps domain containing 1)
- SNCG (synuclein gamma)
- DIS3 (DIS3 exosome endoribonuclease and 3'-5' exoribonuclease)
- PDAP1 (PDGFA associated protein 1)
- KANSL3 (KAT8 regulatory NSL complex subunit 3)
- SERHL2 (serine hydrolase like 2)
- VDR (vitamin D receptor)
- SSX1 (SSX family member 1)
- RECQL5 (RecQ like helicase 5)
- CYB5R2 (cytochrome b5 reductase 2)
- IGLJ3 (immunoglobulin lambda joining 3)
- FGF20 (fibroblast growth factor 20)
- C8A (complement C8 alpha chain)
- PAX8 (paired box 8)
- TRIB2 (tribbles pseudokinase 2)
- CLEC7A (C-type lectin domain containing 7A)
- DDX3X (DEAD-box helicase 3 X-linked)
- IFI6 (interferon alpha inducible protein 6)
- TGFBR2 (transforming growth factor beta receptor 2)
- CACNB4 (calcium voltage-gated channel auxiliary subunit beta 4)
- GRM8 (glutamate metabotropic receptor 8)
- GABBR2 (gamma-aminobutyric acid type B receptor subunit 2)

Decreased expression (99):
- FANCE (FA complementation group E)
- OLFML2A (olfactomedin like 2A)
- TEAD1 (TEA domain transcription factor 1)
- NPFFR1 (neuropeptide FF receptor 1)
- TRIM66 (tripartite motif containing 66)
- ZBTB3 (zinc finger and BTB domain containing 3)
- ZW10 (zw10 kinetochore protein)
- PIM2 (Pim-2 proto-oncogene, serine/threonine kinase)
- CLSTN2 (calsyntenin 2)
- DNAJB2 (DnaJ heat shock protein family (Hsp40) member B2)
- CORO2A (coronin 2A)
- SKA1 (spindle and kinetochore associated complex subunit 1)
- RNF121 (ring finger protein 121)
- SRPX (sushi repeat containing protein X-linked)
- ZNF552 (zinc finger protein 552)
- FAM193A (family with sequence similarity 193 member A)
- SOWAHC (sosondowah ankyrin repeat domain family member C)
- NECAP2 (NECAP endocytosis associated 2)
- CCDC85C (coiled-coil domain containing 85C)
- SH2D4A (SH2 domain containing 4A)
- EPB41L5 (erythrocyte membrane protein band 4.1 like 5)
- ZDHHC18 (zDHHC palmitoyltransferase 18)
- ANXA2P3 (annexin A2 pseudogene 3)
- LRIG1 (leucine rich repeats and immunoglobulin like domains 1)
- NKAIN1 (sodium/potassium transporting ATPase interacting 1)
- MITF (melanocyte inducing transcription factor)
- ZNF219 (zinc finger protein 219)
- RPH3AL (rabphilin 3A like (without C2 domains))
- SAMD9 (sterile alpha motif domain containing 9)
- CEP72 (centrosomal protein 72)
- SLC35F5 (solute carrier family 35 member F5)
- EHHADH (enoyl-CoA hydratase and 3-hydroxyacyl CoA dehydrogenase)
- S100A4 (S100 calcium binding protein A4)
- COLGALT1 (collagen beta(1-O)galactosyltransferase 1)
- SUSD4 (sushi domain containing 4)
- SIRAL2 (SIR2 antiphage like 2)
- FLRT3 (fibronectin leucine rich transmembrane protein 3)
- MYO1E (myosin IE)
- IRF2 (interferon regulatory factor 2)
- SCHIP1 (schwannomin interacting protein 1)
- RAD54L2 (RAD54 like 2)
- ADGRE5 (adhesion G protein-coupled receptor E5)
- GPRASP1 (G protein-coupled receptor associated sorting protein 1)
- BEX4 (brain expressed X-linked 4)
- SUV39H1 (SUV39H1 histone lysine methyltransferase)
- QTRT1 (queuine tRNA-ribosyltransferase catalytic subunit 1)
- SLC35C1 (solute carrier family 35 member C1)
- CWC25 (CWC25 spliceosome associated protein)
- FBXO46 (F-box protein 46)
- DUSP2 (dual specificity phosphatase 2)
- FAM169A (family with sequence similarity 169 member A)
- BFSP1 (beaded filament structural protein 1)
- SMPD2 (sphingomyelin phosphodiesterase 2)
- CAPN15 (calpain 15)
- TFB1M (transcription factor B1, mitochondrial)
- NAV2 (neuron navigator 2)
- OPA3 (outer mitochondrial membrane lipid metabolism regulator OPA3)
- LOC730101 (uncharacterized LOC730101)
- CLEC16A (C-type lectin domain containing 16A)
- TXLNA (taxilin alpha)
- CRYBG3 (crystallin beta-gamma domain containing 3)
- AHDC1 (AT-hook DNA binding motif containing 1)
- MICAL3 (microtubule associated monooxygenase, calponin and LIM domain containing 3)
- ENO2 (enolase 2)
- GSTM2 (glutathione S-transferase mu 2)
- NRSN2 (neurensin 2)
- PRRG2 (proline rich and Gla domain 2)
- SCN1B (sodium voltage-gated channel beta subunit 1)
- ZNF141 (zinc finger protein 141)
- GIT2 (GIT ArfGAP 2)
- H2AC8 (H2A clustered histone 8)
- IRF2BP1 (interferon regulatory factor 2 binding protein 1)
- PGP (phosphoglycolate phosphatase)
- ZNF7 (zinc finger protein 7)
- BBC3 (BCL2 binding component 3)
- CEMIP2 (cell migration inducing hyaluronidase 2)
- ERO1A (endoplasmic reticulum oxidoreductase 1 alpha)
- ZNF573 (zinc finger protein 573)
- INPP5E (inositol polyphosphate-5-phosphatase E)
- HOXC10 (homeobox C10)
- BTBD2 (BTB domain containing 2)
- MPI (mannose phosphate isomerase)
- PARP16 (poly(ADP-ribose) polymerase family member 16)
- PHC2 (polyhomeotic homolog 2)
- SLC36A1 (solute carrier family 36 member 1)
- AXIN1 (axin 1)
- USP20 (ubiquitin specific peptidase 20)
- NLRX1 (NLR family member X1)
- GSTA4 (glutathione S-transferase alpha 4)
- CST6 (cystatin E/M)
- CAMTA2 (calmodulin binding transcription activator 2)
- PLCB3 (phospholipase C beta 3)
- ZNF747 (zinc finger protein 747)
- MMP15 (matrix metallopeptidase 15)
- CGREF1 (cell growth regulator with EF-hand domain 1)
- GPX2 (glutathione peroxidase 2)
- MAGI1 (membrane associated guanylate kinase, WW and PDZ domain containing 1)
- RSPH14 (radial spoke head 14 homolog)
- RBL1 (RB transcriptional corepressor like 1)
